# PKN1

Organism: Homo sapiens
Source: Enrichr library LINCS L1000 CRISPR KO Consensus Sigs
Set type: genes differentially expressed after knockdown, knockout, mutation or overexpression of the named gene
Resource: https://maayanlab.cloud/sigcom-lincs/#/Download

Up-regulated or higher (249):
ABCB6, ABHD17B, ABHD3, ACAA2, ACAD8, AFP, AGPS, AKR1C1, AKR1C2, ALDH1A1, ANAPC13, ANP32E, ANPEP, ARHGAP12, ARHGAP32, ARHGDIB, ARID4B, ARL5A, ASPN, ATP2C1, ATP5MG, BAZ1A, BAZ2B, BST2, CAB39,
CAP2, CAPN3, CASP2, CCL18, CCL2, CCNG1, CCNI, CD163, CD200, CD302, CD74, CDH13, CDS2, CEACAM1, CEACAM6, CEP55, CFD, CHEK1, CHM, CHPT1, CLINT1, CLSTN2, COL11A1, COL15A1, COL3A1,
COL5A1, COL8A1, COMT, CPVL, CSF2RB, CSNK1E, CX3CL1, CXCL12, CXCL13, CYP26B1, CYTL1, DCLK1, DCPH1, DIO2, DMD, ECM1, EDNRB, EIF3F, EIF5, ELANE, ELF1, ELK3, EPB41L3, ERLIN1, FABP4,
FAM193A, FBLN2, FCGRT, FGD6, FILIP1L, FLI1, FOXN3, FRAT2, FRS2, FUCA1, G6PD, GCLM, GGH, GNA13, GNAS, GNG10, GOLGA8A, HACD1, HAUS4, HHEX, HIPK3, HLA-DQA1, HNMT, HNRNPD, HPGD,
HSPD1, HTATIP2, IFI16, IGF1, IL1R2, IL27RA, IL32, IMPA2, IRAK3, ITGA6, ITM2A, KCTD9, KDSR, KIF20A, KIF2A, KRCC1, KRT13, KRT15, L1CAM, LAMC1, LAPTM5, LEPROTL1, LGALS3BP, LMO2, LMO3,
LUM, LY96, LYZ, MAGEA12, MAGEA3, MAGEA6, MAIP1, MCM2, ME2, MEF2C, MERTK, MFAP5, MFHAS1, MMADHC, MMP8, MOB4, MPZL2, MSRB2, MTUS1, MXRA5, MYOT, NAV2, NCF4, NCK1, NDN,
NDUFS1, NMI, NNT, NPL, NPY1R, NRN1, NSDHL, NUP98, NUSAP1, OLFM1, OLFML2B, OSBPL11, OSBPL9, OXA1L, PCLAF, PCNA, PDE2A, PLTP, PNMA2, PODXL, POSTN, PPL, PSMA3, RBPMS, RCHY1,
REV3L, RFX5, RHOBTB1, RNF138, RPL39L, RRAGD, RRS1, S100A2, S100A4, S100A8, S100P, SAMD4A, SCAMP1, SDC2, SELE, SFN, SLC16A6, SLC25A13, SLC25A44, SLC30A1, SLC35E3, SLC43A3, SLC47A1, SLC75A1, SLCO3A1,
SLFN12, SMAD2, SMAD4, SMAP1, SMC2, SNAPC1, SORBS3, SOX11, SP3, SPIN1, ST3GAL6, ST6GALNAC2, STAB1, STATH, SULT1A1, SVIL, SYNC, SYNCRIP, TACSTD2, TCF4, TGIF1, TIMM9, TIMP3, TKT, TMEM243,
TNNC1, TRAPPC8, TRIM14, TRIM16, TRIM22, TRIP6, TSPAN6, TSPAN8, TXN, TXNL1, TYMS, UBE2D2, UBE2G1, UQCRH, VSIG4, WAC, WASF1, WFDC2, YME1L1, ZBTB16, ZMYM2, ZNF185, ZNF512B, ZNF652

Down-regulated or lower (240):
ABCC4, ABHD2, ACLY, ACOT7, ACSL1, ACSM3, ADAMTS1, ADGRE5, ADIRF, AHNAK, AKAP12, AKR1B1, AKR7A2, ALDH1A3, ALOX15B, AMIGO2, AMMECR1, ANXA2, AP1M2, AP3M2, ARNT2, ASNS, ASS1, ATF3, ATP11B,
ATP2B1, ATP8A1, ATP9A, BAMBI, BANK1, BHLHE41, BLNK, BPGM, BSG, BTG1, BTG3, C7, CA12, CA2, CAPRIN2, CCL4, CCR7, CD83, CD8A, CD9, CDC37, CDC42, CDC42EP3, CDCA4, CHAC1,
CHI3L1, CHST2, CIB1, CIRBP, CLGN, COPS7A, CPE, CSRP2, CTBP2, CXCR4, DEFB1, DEGS1, DENND2D, DHRS2, DHRS3, DIRAS3, DLK1, DPP4, DRC9, DUSP5, EEF2, EGR1, EHF, EIF3G, EIF5A,
EML1, ENC1, ENO2, EREG, FBXL12, FIS1, FOSB, FOXD1, FSCN1, FXYD2, FXYD3, GALNT10, GBP2, GMPR, GNLY, GPC4, GPM6B, GPR137B, GRB7, GUCY1A1, GZMB, HERPUD1, HOXB7, HTRA1, IER2,
INHBA, INSM1, IRF6, ITM2C, JAM3, JUNB, KAT2B, KAZN, KLK11, KLRK1, KRT19, LAMA4, LGALS1, LGALS3, LONP1, LPCAT1, LXN, LYN, MAOB, MAP2K2, MAP4K4, MAP9, MLPH, MMP1, MMP13,
MMP3, MS4A1, MX1, MXRA7, MYRF, NBL1, NDP, NDRG1, NDUFA7, NDUFA9, NDUFB7, NETO2, NFASC, NID2, NMB, NPTX2, NR1H2, NR4A1, NR4A2, NUPR1, NVL, OFD1, P3H2, P4HB, PAPSS2,
PCSK1, PDE4B, PDGFRA, PDIA3, PIN1, PKIG, PLA2G2A, PLEK, PPP1CA, PRDX2, PRDX4, PRF1, PRKAR2B, PRPS1, PRUNE2, PSAP, PTN, PTPRN2, PYROXD1, QTRT1, RAB5C, RAB8A, RADX, RASGRP1, RCAN2,
REEP1, REG1A, RGCC, RGS4, RHOC, RNASEH2A, RNF128, RNF144A, RNPS1, SCG5, SCGB1D2, SCGB2A1, SCGB2A2, SERPINA3, SERPINB6, SLC12A2, SLC25A14, SLC38A1, SLC3A1, SLC4A4, SNAP25, SNX6, SPDEF, SPOCK2, SPON1,
SPON2, STC2, STK17A, STMN2, STX2, SYT1, TARP, TBC1D31, TBX2, TCAF1, TCF21, TFRC, TGFBI, TGM2, TLE1, TMSB15A, TNFRSF21, TOB1, TPD52, TPSAB1, TPSB2, TRIB2, TSPAN13, TUBB2A, TUBB6,
UBL5, VAV3, VEGFA, VLDLR, VTCN1, WDR41, WT1, WWOX, XPNPEP1, ZBTB20, ZNF331, ZNF432, ZNF451, ZNF562, ZNF83
